Organism: Homo sapiens
Source: CM4AI KOLF21J CRISPRi Gene Perturbation Atlas, Harmonizome

Up-regulated genes (229):
PLIN1, ZCRB1, SPACA1, ATP6V0D2, BTNL3, OR2A1, DNAH8, PNLDC1, RBM24, PCDH12, OLIG3, RGS21, EFCAB12, PTGIR, VILL, CLEC14A, BAIAP2L2, OR7C1, MORN5, SH3RF2, EEF2KMT, RORC, GSDMB, ZNF555, GALNT5,
STARD4, VWA3A, DHX38, OR6J1, TEKT5, CAMK2B, SLC8A1, OR2A12, GPAT2, TRERF1, BSND, LRRC24, GCM1, RBM26, VCX3B, GREM1, NEIL3, WDR87, TCEA3, CSF3R, FAM90A12, CATSPER1, GNG13, TMEM31, PAG1,
ANKRD2, GJB5, PPP1R3A, SLC22A6, DUSP15, IRF2BP1, SNRNP48, FTSJ3, MISP3, RTN4RL1, MPV17L2, TBX20, FIBP, TNF, NPC1L1, HIGD1C, PRR35, HDAC11, SLN, SNTN, SERPINA12, AGR2, CYP4F12, PIK3R1, KCNK3,
H4C12, MEIOC, RSPH6A, SLFN14, MED12, AGER, ARMCX5-GPRASP2, EPHA5, IGLL1, NMNAT1, USP48, XKR3, SLC46A3, IL36R, ODAPH, FAM177B, LMX1B, LRRC58, OR11A1, DMRTA1, KRT15, OOSP3, TEKT1, ZNF662, GLOD5,
HRH1, LMO4, TP53INP2, LTB, TBX15, CLIC5, CSAG3, NUTM2F, TRPC5OS, DSG3, C20orf144, GPR83, FUT5, PCDHAC2, TEX48, MOBP, AKR1C2, STPG3, AVPR2, TNFSF15, ASZ1, DUSP4, CCR9, TMEM108, CDHR1,
PATZ1, TAF7L, WEE1, RUNX3, KHDC3L, FGF9, ARHGEF12, KRT80, MTHFD1L, ASB12, NIBAN3, LRRD1, SCRT2, CALHM2, NLRP14, RLN1, CEBPZOS, S100A5, CCDC89, CPNE4, TEX13B, PKLR, PADI6, SLC7A13, UTS2R,
PIK3R6, EMILIN1, MISP, AK6, FERMT3, LOC114841035, SET, PLA2G4F, TDRD10, CEP192, STX11, SYT15, CST1, YLPM1, ASB7, MRPS28, C2CD4B, NELL1, TMEM233, AADACL4, MORC1, SPMAP1, SSTR1, GNAT3, CHST5,
CNR2, TLR8, ANKRD12, KCNIP2, GPR179, NPIPB13, DRC7, TMOD4, ELOVL2, PLA2G2C, HORMAD1, FZD1, HEATR9, RAB7B, TNR, GNA15, STMND1, AKR1E2, SDC3, SPDEF, ODF4, BFSP2, GPR61, GDF15, PSCA,
PCDHGB4, FBXO40, ELFN1, ASB9, RPE, PLGLB1, VMO1, FAN1, C2CD4A, MRPS22, ELAPOR1, CEP104, SYTL4, BUB1B-PAK6, MAGEC3, MSANTD4, CBY2, CCR3, TNS4, P2RY6, CD300LG, ADM, UBA7, SERPINB3, INHA,
GHRH, PDE7B, LDB2, KPNA7

Silenced gene: TBC1D22B
